# Comparison Whsc1 Activated B-Cell GSE84878 1

Organism: Mus musculus
Source: Enrichr library RNAseq Automatic GEO Signatures Mouse
Set type: genes differentially expressed between conditions of a GEO RNA-seq study

Up-regulated or higher (250):
Atp5mc1 Cdc20 Hoxc4 Il17rc Sec23b Rbm19 Nedd4 Foxred2 Hepacam2 Mcam Fads6 Nr3c2 Hnf4a Zfp976 Me1 Mrpl35 Nkain1 Shisa7 Las1l Tma7 Spr Srxn1 Grpel1 Aldh4a1 Nwd2
Etfb Tbl2 Cd24a Mfsd2a Ccr10 Tspoap1 Kdelr3 Cox5b Slc25a38 Ankrd13b Thop1 Avil Acap3 Ube2c Arhgef12 Cacng8 AC132444.4 Acadm Ppl Psmc5 Ina Scarf2 Dpf2 Afp Ckb
Plekhg5 AC132444.1 Cyb561 Ddr1 Pmf1 Metrnl Unc13b AC125149.3 Ufc1 Tprn AC132444.2 Acad8 Ap2m1 Ppt2 Hapln4 Bag3 Dnph1 Phf21b Lrp11 Wdr18 Eif2b4 S100g Ruvbl2 Lrfn4 Atp2a2
Epop H2ax Uqcrq 4933407L21Rik Tuba1c Ube2s Hars1 Dhrs13 Hoxa3 Gtf2f1 Atp11a Pnpo Srm Golga7 Cxcr3 Meis3 Aco2 Evpl Pglyrp1 5730596B20Rik Slc29a4 Serpine2 Rnf227 Rab11fip4 Serpinb6b
AC125149.2 Prkcz Vstm2b Clpp Ptov1 Mcph1 Hoxb6 Bcl2a1a AC125149.4 Sack1h Psmb6 Hoxb7 Nme1 Unc5a Zswim5 Hnrnpll Col5a3 AC133103.7 Gm2427 Rbm10 Txn1 Jup Timd2 Dhtkd1 Ppa1
Cdk5rap3 Hoxa4 Hoxa5 Cdh2 Alpl Nptxr Megf8 Itga3 Plxnb1 Kctd17 Sp110-ps1 Igkv3-7 Camk2n1 Cenpv Sema6b Ttll9 Cad Hagh Ogdhl Ak7 Mfn2 Ccdc85c Lmnb2 Wdr55 Ryk
Dapk3 Ebp Gpr4 Fbxl16 Bahcc1 Cpt1c Cryba4 Nckap1 GM20390 Katnb1 Adgrl1 Isyna1 Pradc1 Nefh Rxra Slc39a14 Ruvbl1 Dmrt2 AC133103.1 Myo1b Vdr Cox6b1 Stk32c Sytl1 Zfp982
Cdkn2b Celsr1 Dcxr Cdkn2a Tmem238 Pacsin1 Emc4 Psmc3 Apobr Qng1 Rtn4ip1 Shisa3 Septin5 Il2rb Iscu Gale Hic1 Gm28308 Zcchc14 Rundc3a Lmna Ift27 AC133103.6 Aplp1 Eid2
Mphosph6 Hs3st3b1 Peg3 Spire2 Ndufa11 Hoxa7 Rtn4rl1 Cttn Cox8a Prox1 Dpysl5 Hoxa6 Cdk4 Tbcb Dcbld1 Hirip3 Atp9a Id2 Tead1 Vcp Ngdn Eci1 Endog Gabra4 Lgals3
Vat1 Cog1 Ube2m Exosc10 Cep57 Hmbs Cdc42bpg H1f0 Trpv4 Hoxa9 Cox7b Hoxa2 Cblc Eef2k Dagla Nectin2 Fras1 Get3 Csn3 Caskin2 Plpbp Arhgef17 Abcb6 Gcat Oscar

Down-regulated or lower (250):
2810025M15Rik, 4930515G16Rik, Abcb4, Abcd3, Abcg2, Abi2, Adamts6, Adm, Akt3, Alcam, Amdhd1, Aph1b, Arhgap12, Arhgap5, Arhgef9, Armcx1, Armcx2, Armcx4, Arsb, Asah2, Atp2b1, Atp8b4, Atraid, Atrnl1, Bbs7,
Bbx, BC026585, Bend4, Braf, Cabp4, Ccdc91, Ccl25, Cd72, Cd99l2, Cdc14a, Cgrrf1, Chic1, Chst15, Cnrip1, Cntln, Cpm, Cpne3, Cpsf6, Crybg3, Ctnna1, Ctss, Cyp4f18, Dcaf6, Dennd1a, Dennd3,
Dennd6a, Dgkd, Dhx57, Diaph2, Dip2c, Dlg3, Dnhd1, Dpt, Dyrk2, Eeig2, Efr3a, Eid1, Elk4, Eml5, Entpd6, Epb41l5, Erbin, Erc1, Fas, Fbxo30, Fchsd2, Fgd6, Fgf13, Focad, Fut4,
Gabarapl1, Ggh, Gh, Gm13183, Gm5134, Gmfg, Gphn, Gpr132, Gpr152, Gramd1a, Gramd1c, Gramd2b, Gsap, H3f3a, Habp4, Hif1a, Hivep3, Homer1, Cpd, Hpn, Hsd17b11, Icam2, Igf1r, Il10ra, Il12a,
Il16, Iqsec2, Itgb1, Itm2a, Kif13a, Klf7, Kremen1, L3mbtl3, Limd1, Lipc, Lrp6, Lrrc25, Lrrc8b, Lrrtm2, Ltb, Magi3, Maml2, Mbd5, Mbtd1, Mef2a, Mettl8, Mfsd6, Micu3, Mllt3, Mlxip,
Msl3l2, Myo9a, Nbdy, Nbeal1, Nemp2, Nostrin, Pals1, Pank1, Pag1, Paqr8, Pard3b, Parp8, Pbx3, Pced1b, Pctp, Pde1b, Pde4b, Pde7b, Pdlim5, Pfkm, Pgap1, Pgm2l1, Pigp, Pip4p2, Pkp4,
Plce1, Plekha5, Ppargc1a, Ppm1l, Prkacb, Psd3, Ptpn4, Qser1, Rabgap1l, Rbms1, Rcn2, Rcor3, Rdx, Rflnb, Rfx3, Rmdn1, Rnf19a, Rnf38, Rprd1a, Rps6ka3, Rps6ka5, Rundc3b, Sav1, Sbf2, Scmh1,
Septin10, Serpini1, Setd7, Sh3pxd2a, Sik2, Slc12a2, Slc14a1, Slc22a21, Slc25a13, Slc25a24, Slc25a37, Slc2a9, Slc37a2, Slc60a1, Slco5a1, Smad5, Smurf2, Sord, Spata13, Spata6, Spo11, Ssbp2, Ssh2, Sting1, Stk3,
Stx17, Sufu, Susd1, Syne2, Sytl3, Tab2, Tanc1, Tdrkh, Tgfbr1, Thnsl1, Tjp2, Tle1, Tlk1, Tlr12, Tmem123, Tmem26, Tmem71, Tmem9, Tmsb10, Tnik, Trio, Trps1, Tsc22d2, Tspan5, Ttbk2,
Ttc21b, Ttc3, Tulp4, Ubp1, Ubtd2, Usp32, Vav3, Vezt, Vopp1, Wls, Wwp1, Xpr1, Yod1, Ypel5, Zbtb10, Zbtb18, Zbtb26, Zfp267, Zfp275, Zfp281, Zfp286, Zfp36l2, Zfp608, Zfp760, Zfp820

Study: GSE84878
